Organism: Homo sapiens
Source: Harmonizome dataset CM4AI KOLF21J CRISPRi Gene Perturbation Atlas
Set type: gene perturbation
Association: gene-gene perturbation associations by differential expression of gene A following perturbation of gene B
Measurement: gene expression by RNA-seq

Increased expression (285):
INSYN2B CTXN2 IGFLR1 CNNM1 LSMEM2 SHC2 ASPG GSG1L PHYHIPL KCNE2 PTAFR AK8 TSSK6 BAALC INHA OVGP1 KCTD19 FLNC HRK CD200R1L DDIT3 HHAT NUTM2G ATAD3C RAI1
EDAR FLT3LG IL17C OTOF MAGEL2 GDF15 ADAMTS15 LMO1 UCP1 PLIN1 C8orf48 TBX15 PGAM4 LRRTM2 TRIM17 CRB1 HGF IPCEF1 SMARCD3 TRPC3 ERN2 NANOS1 MTTP PLK3 TMEM200C
FBXL17 TNFSF4 SPON2 DCLRE1B NDUFB9 ACRBP CCDC83 RNASE9 MAP3K9 MAGED4 GPR183 PTGER4 RCSD1 DDR2 COL16A1 OPRL1 TAL2 C11orf86 TCAF2 SLC5A10 TRPV2 SLC25A20 PTGER2 DHRS2 ROBO4
BKGD MGAM ZNF221 SLC2A5 MUSTN1 TRIM34 ACSL6 MYPN GCSAM SMTNL2 SMTNL1 MAGIX KL VN1R1 FKBP6 ACKR5 LINC02560 PRRT1B CIMAP1D OOSP4B C1orf202 H4C11 ZNG1F DEPP1 SEPTIN4
FAM13C LAT TIMD4 HID1 ZNF583 GJA3 TMPRSS11F SLFN11 ABCC3 TXLNB NECAB2 DNAJC5G SLC6A5 FGD3 CDH6 PROKR1 AKAP3 SYCP2 UTS2 CCDC121 OR2AT4 CBLN1 THPO TSGA10IP CCDC13
PCDHB12 IL15RA LOC390937 ISM2 CES3 ZNF492 STAB1 CDHR5 TIGD3 TMEM61 GOLGA6D CALHM1 SULT2A1 NIPAL4 TCIRG1 KCNF1 HUS1B DRD4 HCK DCLK3 NOX1 ALAS2 RPA4 NACAD CCDC154
FNDC5 LRRC43 CH25H CEBPA CERKL EBLN1 PIH1D2 SHISA8 OR2F1 VWA7 LSMEM1 CDH17 CDH22 INSL3 MMAA EXD1 ADAM18 CNR1 BTG4 FCER1G CCDC178 EIF4E1B TG USP35 ISL1
TEX19 ZCCHC18 RNF128 NTF4 SST KLK7 CHRNA4 SVOP BEAN1 MESP2 NEIL1 SLC36A3 PYHIN1 CD36 AZGP1 ADM5 STMND1 AOC1 MAEL SGK2 NUTM2A ICAM4 AMER3 TESK1 POPDC2
GALNT9 ROM1 TBC1D26 MAPK8IP2 IL17B ZHX1 NKX6-2 GBA3 SLX1B GABRD ADAM20 POTEJ TMEM45B CSPG4 CFAP221 ADRA1B GRM2 NAP1L5 ARMCX6 ASIC2 CUL9 CPLANE1 PCOLCE2 PLXNA3 EFCAB5
MAPRE3 ADAM28 FES EXPH5 KCNB1 DGKI LSS DUSP18 CARHSP1 RRAS2 BMP2 RAB6B FAM53A TMEM74B DNAI3 ACCS MICU3 AKAP17A ADAMTS16 FAM111B MINDY2 CYP20A1 KAZN CDS2 SLC7A11
HERPUD1 TGFA HLCS RAI14 THAP2 THNSL2 MRPS9 FAM111A TMEM38B ZNF830 SMG7 SLC2A3 CEP70 C3orf38 AAK1 ELF1 ACADSB NEK2 NDUFB8 GGA1 VPS18 MFAP2 ADARB1 SNX14 CNOT1
NOC4L RASEF USP31 CNBD1 WNK1 ELOA TSPAN13 RHOQ TMEM64 AHI1

Decreased expression (188):
ZNF200, RFC5, RXRB, PNPO, CAMTA2, CP, CD37, ANKRD24, GPR39, PILRB, LCA5L, GLB1L, DNAI1, COL6A6, NEK5, BRI3, PROZ, SLC5A5, RAB3D, NRN1L, ZNF687, MAPK13, RBMS2, SSPN, MAP3K5,
TGFB2, RBM3, ZNF468, DCBLD1, PRODH, TDRD5, FSCN3, LMO2, CDH9, FGF20, SOX9, ITGB1BP2, ATP1A4, IZUMO1, ISOC2, TRIB3, TGFBI, FAM20C, MAPK6, ZDHHC1, KLK10, MYO15A, B9D2, HNRNPA0, CLEC4A,
DCX, CCDC200, RAMACL, CRIPTO3, ZNG1C, FAM151A, TMEM255B, FAAH, C2orf72, SLC6A11, C12orf60, DAPK1, CDHR2, HPD, ARID1A, STX1A, SLC52A3, C9orf43, ZNF543, MFF, MBLAC2, CBARP, CFLAR, KBTBD8, MAP1LC3B,
PLEKHF1, ZNF579, BRD7, GTPBP6, RAB23, COX15, CHTOP, CTPS1, SFXN2, OXLD1, CENPVL3, PGAM5, MACROH2A1, PABPC5, USP30, NUDT13, DNAAF3, PDE1A, RIOX2, KRTDAP, TRMT10A, CLIC6, ZCCHC3, TYW5, MRPL11,
INAVA, CLMP, GSDMB, GINS2, PTPN5, XKR9, SNRPB2, PNKD, MALL, ZNF485, ZNF587, TRIM25, LINC02983, ZNF892, XKR6, RPS13, NDUFB4, CEP120, FAM184A, STX1B, FYCO1, MSRB3, MRPS24, UNC45A, TMEM230,
EDC4, NISCH, IKZF1, VCP, LRIG1, C16orf96, PTPRR, SENP3, TM7SF2, AP3S1, CNBD2, MAPT, H2BC9, FAM163B, CALM3, FABP7, ZNF764, SERTAD1, RPS6KA4, RAPGEFL1, MPHOSPH10, KIAA1191, CHD2, LRP1, KHDC4,
IRS4, CCDC136, MAPRE2, ZSCAN22, MFSD2B, CA13, FRMPD4, TIFA, C12orf42, EXOSC3, RPL34, PNKP, VIRMA, PLCB2, SIRPA, FMO5, QRFPR, WWOX, NAT1, GADD45G, C10orf143, C19orf44, FBP1, SPTLC3, ADPRH,
WBP2NL, NUCB2, GREB1L, SLITRK4, TULP2, ZNF174, KCNC3, SLC2A6, CCDC73, SATL1, HPSE, PSMC3IP, NAT14

Set: SLX4
SLX4 structure-specific endonuclease subunit. This gene encodes a structure-specific endonuclease subunit. The encoded protein contains a central BTB domain and it forms a multiprotein complex with the ERCC4(XPF)-ERCC1, MUS81-EME1, and SLX1 endonucleases, and also associates with MSH2/MSH3 mismatch repair complex, telomere binding complex TERF2(TRF2)-TERF2IP(RAP1), the protein kinase PLK1 and the uncharacterized protein C20orf94. The multiprotein complex is required for repair of specific types of DNA lesions and is critical for cellular responses to replication fork failure. The encoded protein acts as a docking platform for the assembly of multiple structure-specific endonucleases.[provided by RefSeq, Jan 2011] (NCBI Entrez Gene Database, 84464)
